Organism: Homo sapiens
Source: Enrichr library LINCS L1000 Chem Pert
Set type: genes differentially expressed after treatment with a drug or compound
Resource: https://clue.io/

Up-regulated or higher (111):
- A2M (alpha-2-macroglobulin)
- ADGRG1 (adhesion G protein-coupled receptor G1)
- AMPD2 (adenosine monophosphate deaminase 2)
- ANK2 (ankyrin 2)
- ANO3 (anoctamin 3)
- APLP1 (amyloid beta precursor like protein 1)
- APOD (apolipoprotein D)
- AQP3 (aquaporin 3 (Gill blood group))
- AQP9 (aquaporin 9)
- ASNS (asparagine synthetase (glutamine-hydrolyzing))
- ATF3 (activating transcription factor 3)
- ATP2B1 (ATPase plasma membrane Ca2+ transporting 1)
- ATP6AP1 (ATPase H+ transporting accessory protein 1)
- ATP6V0E2 (ATPase H+ transporting V0 subunit e2)
- BCAT1 (branched chain amino acid transaminase 1)
- BRD4 (bromodomain containing 4)
- CA12 (carbonic anhydrase 12)
- CCR7 (C-C motif chemokine receptor 7)
- CD14 (CD14 molecule)
- CD163 (CD163 molecule)
- CD86 (CD86 molecule)
- CD9 (CD9 molecule)
- CD93 (CD93 molecule)
- CDKN1A (cyclin dependent kinase inhibitor 1A)
- CHI3L1 (chitinase 3 like 1)
- CHST1 (carbohydrate sulfotransferase 1)
- COASY (Coenzyme A synthase)
- COL2A1 (collagen type II alpha 1 chain)
- COL3A1 (collagen type III alpha 1 chain)
- CXCL14 (C-X-C motif chemokine ligand 14)
- CYFIP2 (cytoplasmic FMR1 interacting protein 2)
- CYP46A1 (cytochrome P450 family 46 subfamily A member 1)
- CYTIP (cytohesin 1 interacting protein)
- DCN (decorin)
- E2F2 (E2F transcription factor 2)
- ENO2 (enolase 2)
- F13A1 (coagulation factor XIII A chain)
- FAS (Fas cell surface death receptor)
- FCGBP (Fc gamma binding protein)
- GDF15 (growth differentiation factor 15)
- GEM (GTP binding protein overexpressed in skeletal muscle)
- GPC1 (glypican 1)
- GPM6B (glycoprotein M6B)
- GPNMB (glycoprotein nmb)
- GUCY1A1 (guanylate cyclase 1 soluble subunit alpha 1)
- H2AC6 (H2A clustered histone 6)
- H2BC12 (H2B clustered histone 12)
- H2BC12L (H2B clustered histone 12 like)
- H2BC5 (H2B clustered histone 5)
- HBB (hemoglobin subunit beta)
- HLA-DQA1 (major histocompatibility complex, class II, DQ alpha 1)
- IDS (iduronate 2-sulfatase)
- IFRD1 (interferon related developmental regulator 1)
- IGSF1 (immunoglobulin superfamily member 1)
- IL6R (interleukin 6 receptor)
- IL7R (interleukin 7 receptor)
- ITPR1 (inositol 1,4,5-trisphosphate receptor type 1)
- KRT1 (keratin 1)
- KRT14 (keratin 14)
- KRT2 (keratin 2)
- KRT23 (keratin 23)
- LORICRIN (loricrin cornified envelope precursor protein)
- LRRFIP1 (LRR binding FLII interacting protein 1)
- LRRN3 (leucine rich repeat neuronal 3)
- LTBP1 (latent transforming growth factor beta binding protein 1)
- LY75 (lymphocyte antigen 75)
- MAGEA3 (MAGE family member A3)
- MAGEA6 (MAGE family member A6)
- MAN1C1 (mannosidase alpha class 1C member 1)
- MEIS2 (Meis homeobox 2)
- MMP9 (matrix metallopeptidase 9)
- MRTFB (myocardin related transcription factor B)
- MT1F (metallothionein 1F)
- MT1G (metallothionein 1G)
- MT1X (metallothionein 1X)
- NAV2 (neuron navigator 2)
- NCALD (neurocalcin delta)
- NTRK2 (neurotrophic receptor tyrosine kinase 2)
- P4HTM (prolyl 4-hydroxylase, transmembrane)
- PDE10A (phosphodiesterase 10A)
- PF4 (platelet factor 4)
- PHGDH (phosphoglycerate dehydrogenase)
- PJA2 (praja ring finger ubiquitin ligase 2)
- PLEKHB1 (pleckstrin homology domain containing B1)
- PLEKHB2 (pleckstrin homology domain containing B2)
- PLPPR4 (phospholipid phosphatase related 4)
- PLVAP (plasmalemma vesicle associated protein)
- PRNP (prion protein (Kanno blood group))
- PTN (pleiotrophin)
- RNF11 (ring finger protein 11)
- S100A4 (S100 calcium binding protein A4)
- SARAF (store-operated calcium entry associated regulatory factor)
- SELENBP1 (selenium binding protein 1)
- SELENOP (selenoprotein P)
- SERPINF1 (serpin family F member 1)
- SFN (stratifin)
- SLC25A36 (solute carrier family 25 member 36)
- SLC5A3 (solute carrier family 5 member 3)
- SMARCA2 (SWI/SNF related BAF chromatin remodeling complex subunit ATPase 2)
- SPARCL1 (SPARC like 1)
- TBXA2R (thromboxane A2 receptor)
- TGOLN2 (trans-golgi network protein 2)
- TMEM45A (transmembrane protein 45A)
- TMT1A (thiol methyltransferase 1A)
- TNFSF4 (TNF superfamily member 4)
- TSC22D3 (TSC22 domain family member 3)
- VEGFA (vascular endothelial growth factor A)
- VTCN1 (V-set domain containing T cell activation inhibitor 1)
- XIST (X inactive specific transcript)
- ZMAT3 (zinc finger matrin-type 3)
- ZNF91 (zinc finger protein 91)

Down-regulated or lower (78):
- MYBPC1 (myosin binding protein C1)
- MRPS16 (mitochondrial ribosomal protein S16)
- TCN1 (transcobalamin 1)
- F3 (coagulation factor III, tissue factor)
- CDK2 (cyclin dependent kinase 2)
- BEX3 (brain expressed X-linked 3)
- FBN1 (fibrillin 1)
- LEPR (leptin receptor)
- HOXA5 (homeobox A5)
- MAP7 (microtubule associated protein 7)
- SEL1L3 (SEL1L family member 3)
- TSPAN8 (tetraspanin 8)
- PAPSS2 (3'-phosphoadenosine 5'-phosphosulfate synthase 2)
- NXN (nucleoredoxin)
- TLR4 (toll like receptor 4)
- ORMDL2 (ORMDL sphingolipid biosynthesis regulator 2)
- SFRP4 (secreted frizzled related protein 4)
- CDK4 (cyclin dependent kinase 4)
- GAS1 (growth arrest specific 1)
- TGM2 (transglutaminase 2)
- TAF10 (TATA-box binding protein associated factor 10)
- POLR2L (RNA polymerase II, I and III subunit L)
- DRAP1 (DR1 associated protein 1)
- NBL1 (NBL1, DAN family BMP antagonist)
- TIMM8B (translocase of inner mitochondrial membrane 8 homolog B)
- CYP1B1 (cytochrome P450 family 1 subfamily B member 1)
- TFF1 (trefoil factor 1)
- FZD7 (frizzled class receptor 7)
- SERPINE2 (serpin family E member 2)
- KRT18 (keratin 18)
- FHL1 (four and a half LIM domains 1)
- TIPARP (TCDD inducible poly(ADP-ribose) polymerase)
- MCM5 (minichromosome maintenance complex component 5)
- EMG1 (EMG1 N1-specific pseudouridine methyltransferase)
- RPS11 (ribosomal protein S11)
- EIF5A (eukaryotic translation initiation factor 5A)
- PLSCR3 (phospholipid scramblase 3)
- PSPH (phosphoserine phosphatase)
- TCEAL9 (transcription elongation factor A like 9)
- IGFBP4 (insulin like growth factor binding protein 4)
- NIPSNAP1 (nipsnap homolog 1)
- HMGCS1 (3-hydroxy-3-methylglutaryl-CoA synthase 1)
- MARCKS (myristoylated alanine rich protein kinase C substrate)
- PXDN (peroxidasin)
- RFC5 (replication factor C subunit 5)
- ADIRF (adipogenesis regulatory factor)
- GINS2 (GINS complex subunit 2)
- UBE2A (ubiquitin conjugating enzyme E2 A)
- AKR7A2 (aldo-keto reductase family 7 member A2)
- MAF (MAF bZIP transcription factor)
- FSTL1 (follistatin like 1)
- GSTP1 (glutathione S-transferase pi 1)
- KRT7 (keratin 7)
- NME4 (NME/NM23 nucleoside diphosphate kinase 4)
- ADRB2 (adrenoceptor beta 2)
- TUBB6 (tubulin beta 6 class V)
- WNT5A (Wnt family member 5A)
- BASP1 (brain abundant membrane attached signal protein 1)
- IRS2 (insulin receptor substrate 2)
- SKP2 (S-phase kinase associated protein 2)
- NR2F1 (nuclear receptor subfamily 2 group F member 1)
- IFRD2 (interferon related developmental regulator 2)
- POLE2 (DNA polymerase epsilon 2, accessory subunit)
- PLAT (plasminogen activator, tissue type)
- MRPL12 (mitochondrial ribosomal protein L12)
- NDUFAF3 (NADH:ubiquinone oxidoreductase complex assembly factor 3)
- LAPTM4B (lysosomal protein transmembrane 4 beta)
- ANXA2 (annexin A2)
- ID1 (inhibitor of DNA binding 1)
- PPIC (peptidylprolyl isomerase C)
- CDC25A (cell division cycle 25A)
- CHMP6 (charged multivesicular body protein 6)
- CEACAM6 (CEA cell adhesion molecule 6)
- ALDH1A2 (aldehyde dehydrogenase 1 family member A2)
- TRIP6 (thyroid hormone receptor interactor 6)
- KDELR3 (KDEL endoplasmic reticulum protein retention receptor 3)
- FST (follistatin)
- PYCARD (PYD and CARD domain containing)

Gene list: LJP005 MCF10A 24H-AS-601245-3.33
